Markers Of Abducens Nucleus In Pontine Tegmentum PMID22996553
Mus musculus, Enrichr library HDSigDB Mouse 2021

Study: PMID:22996553
Set type: gene signatures collected for Huntington's disease research
Resource: https://www.hdinhd.org/

Genes (83):
- Kcnk1 (potassium channel, subfamily K, member 1)
- Cdca2 (cell division cycle associated 2)
- Irx6 (Iroquois homeobox 6)
- Lmo1 (LIM domain only 1)
- Mnd1 (meiotic nuclear divisions 1)
- Lrrc52 (leucine rich repeat containing 52)
- Irf6 (interferon regulatory factor 6)
- Sema3c (sema domain, immunoglobulin domain (Ig), short basic domain, secreted, (semaphorin) 3C)
- Hspb3 (heat shock protein family B (small) member 3)
- Celsr1 (cadherin, EGF LAG seven-pass G-type receptor 1)
- Cln6 (ceroid-lipofuscinosis, neuronal 6)
- Nkx3-1 (NK3 homeobox 1)
- Lcp1 (lymphocyte cytosolic protein 1)
- Spp1 (secreted phosphoprotein 1)
- Pimreg (PICALM interacting mitotic regulator)
- Calca (calcitonin/calcitonin-related polypeptide, alpha)
- Pla2g3 (phospholipase A2, group III)
- Cox7a1 (cytochrome c oxidase subunit 7A1)
- Nefl (neurofilament, light polypeptide)
- Pvalb (parvalbumin)
- Chrna2 (cholinergic receptor nicotinic alpha 2 subunit)
- Eppk1 (epiplakin 1)
- Mnx1 (motor neuron and pancreas homeobox 1)
- Ppp1r14c (protein phosphatase 1, regulatory inhibitor subunit 14C)
- Cyp17a1 (cytochrome P450, family 17, subfamily a, polypeptide 1)
- Dmkn (dermokine)
- Ccl11 (C-C motif chemokine ligand 11)
- Cabp7 (calcium binding protein 7)
- Sh3gl2 (SH3-domain GRB2-like 2)
- Aim2 (absent in melanoma 2)
- Lxn (latexin)
- Fmn1 (formin 1)
- Crtam (cytotoxic and regulatory T cell molecule)
- Ush2a (usherin)
- Slc5a7 (solute carrier family 5 (choline transporter), member 7)
- Stk24 (serine/threonine kinase 24)
- Rxrg (retinoid X receptor gamma)
- Utrn (utrophin)
- Cga (glycoprotein hormones, alpha subunit)
- Uts2b (urotensin 2B)
- Tmem176b (transmembrane protein 176B)
- Card9 (caspase recruitment domain family, member 9)
- Clcn5 (chloride channel, voltage-sensitive 5)
- Lman1l (lectin, mannose-binding 1 like)
- Tdrd1 (tudor domain containing 1)
- Ecel1 (endothelin converting enzyme-like 1)
- Gem (GTP binding protein overexpressed in skeletal muscle)
- Eif5a2 (eukaryotic translation initiation factor 5A2)
- Sntg2 (syntrophin, gamma 2)
- Ppp1r1c (protein phosphatase 1, regulatory inhibitor subunit 1C)
- Fabp3 (fatty acid binding protein 3, muscle and heart)
- Tmem176a (transmembrane protein 176A)
- Gpr149 (G protein-coupled receptor 149)
- Pdgfd (platelet-derived growth factor, D polypeptide)
- Nr0b1 (nuclear receptor subfamily 0, group B, member 1)
- Gbe1 (1,4-alpha-glucan branching enzyme 1)
- Nefm (neurofilament, medium polypeptide)
- Ckmt2 (creatine kinase, mitochondrial 2)
- Hcn1 (hyperpolarization activated cyclic nucleotide gated potassium channel 1)
- Lgi3 (leucine-rich repeat LGI family, member 3)
- Lrrc38 (leucine rich repeat containing 38)
- Chat (choline O-acetyltransferase)
- Mybpc3 (myosin binding protein C, cardiac)
- Fstl4 (follistatin-like 4)
- Cidea (cell death-inducing DNA fragmentation factor, alpha subunit-like effector A)
- Tll1 (tolloid-like)
- Epn3 (epsin 3)
- Hspb7 (heat shock protein family B (small) member 7)
- Tcirg1 (T cell, immune regulator 1, ATPase, H+ transporting, lysosomal V0 protein A3)
- Slc18a3 (solute carrier family 18 (vesicular monoamine), member 3)
- Syne4 (spectrin repeat containing, nuclear envelope family member 4)
- Cyp24a1 (cytochrome P450, family 24, subfamily a, polypeptide 1)
- Gpnmb (glycoprotein (transmembrane) nmb)
- Tm6sf1 (transmembrane 6 superfamily member 1)
- Ttk (Ttk protein kinase)
- Kcnd3 (potassium voltage-gated channel, Shal-related family, member 3)
- Lancl3 (LanC lantibiotic synthetase component C-like 3 (bacterial))
- Ppm1j (protein phosphatase 1J)
- Cfap61 (cilia and flagella associated protein 61)
- Acan (aggrecan)
- Iqgap2 (IQ motif containing GTPase activating protein 2)
- Tyrp1 (tyrosinase-related protein 1)
- Rmi2 (RecQ mediated genome instability 2)
